MGS424 Human fetal FACS purified primary cells CD34 nonmyogenic fraction v unfractionated GSE44227
Homo sapiens, Enrichr library SysMyo Muscle Gene Sets

Study: GSE44227
Set type: genes differentially expressed in disease samples or models against controls
Resource: http://sys-myo.rhcloud.com/

Down-regulated or lower (280):
ALYREF, EPHA2, TFDP2, TUBB2B, CCL4, C1QC, TNFSF10, TYROBP, CYFIP2, IL10RA, UNC13B, MSC, RRAS2, CD74, POU4F1, ITGA1, ARHGEF6, SLC16A10, LYVE1, EPDR1, BNC1, GNA15, PARM1, PLAC8, WSCD1,
SOX7, OLFML2A, LAPTM5, RAB11FIP1, CLEC10A, SYTL2, CADM2, FCER1A, FITM1, MMRN1, LCP1, ALOX5AP, CHD7, LYZ, RP11-766F14.2, CALCR, CSF2RB, ADRA2A, IRX3, MPEG1, MYO5C, TSPAN12, RPS6KA1, AGA, HEYL,
SPP1, B3GNT5, NEDD4L, P2RY1, HLA-DRA, DEDD2, SOX8, ADGRL4, MS4A6A, HDAC1, NETO2, C1QB, RYR3, AOPEP, S100A8, CRYBG1, HLA-DPA1, CD86, WEE1, RASSF4, TP53INP2, CAVIN2, BEX2, RELN, BCL2A1,
C3AR1, HCLS1, C1QA, EZR, UCP2, DRAM1, CTSG, AP1S2, TSPAN15, FZD6, CHRNB1, AIF1, FGL2, MRC1, CAP2, CD1C, GJA4, PAX7, LAMA5, PPP1R14C, PTPRZ1, SLC44A2, CCL8, IL1B, KIAA1191,
DOK2, HCST, GPAT3, ASRGL1, RGS5, CCR7, PROM1, ARHGDIB, LRRN1, MYOT, PRCP, RYR1, SEMA3G, MNDA, CCRL2, MYOG, DUSP10, CRYAB, HEY2, MYF6, LPXN, SNHG1, SLC35F1, APLNR, CXCL8,
CFI, DDAH1, ODC1, ADCY4, OSBPL6, CHST7, CD14, NHERF1, ITGA7, DAG1, VSIG4, CYTIP, PITX2, KLHL41, ADIRF, POPDC1, FCN1, TLR2, DMD, GPR183, MS4A4A, TMEM71, PLEK, SPATS2L, RNASE1,
UBE2QL1, MAL, MPZ, CD69, CDH15, PECAM1, CAV3, LRRC2, PODXL, GNA14, CPA3, RAB20, IL1A, ACKR1, ITGB2, RAI2, GPR34, GMFG, BMX, FXR1, MAP2K3, EVI2A, ACTC1, IGSF1, TEAD4,
HLA-DRB1, TNFRSF1B, GATM, SHD, PTPRB, BMP2K, KLRB1, SLC7A5, VGLL2, MFSD2A, MYF5, PWWP3B, ECHDC3, CD82, PMP2, TAGLN, OLR1, TIGAR, STK17B, CTD-3252C9.4, RTN1, CASQ2, IGFBP2, LAMP3, ITGA6,
CORO1A, MET, PON2, DYNLT3, AFAP1L2, FRY, PDGFA, P2RX7, RAPSN, MRLN, TMEM123, SIDT2, OLFML2B, GPM6B, CXCR4, DEPDC7, GFRA3, ACOT7, KMO, SGCA, PDGFC, RGS1, MYO1E, LIX1, CDH5,
MCAM, CORO1C, ANKRD1, EDN3, PSME1, ITIH5, SAMSN1, AOC3, HPGDS, TANC1, PLXNA2, CD93, KIF13B, NEB, DSP, RUBCNL, HSPB8, HLA-DMB, MYCT1, LYN, MICAL1, GPR65, COXFA4L3, PTGES3, HLA-DPB1,
DTX4, S1PR1, BIRC3, CDH13, LST1, SNX10, SELP, INSC, RBM24, NTS, PRIMA1, ANKRD13A, MEGF10, HHEX, CD53, SLC27A6, S100B, PRAG1, POPDC3, RNASE6, ACTA2, SRGN, ZNF134, PDLIM3, VAMP8,
HSPA4L, MSTN, FOLR2, TMEM255A, STK26
